Organism: Homo sapiens
Source: Harmonizome dataset Tahoe Therapeutics Tahoe 100M Perturbation Atlas
Set type: drug perturbation
Association: gene-drug perturbation associations by differential expression of gene following drug perturbation
Measurement: gene expression by RNA-seq

Increased expression (100):
- CXCL8 (C-X-C motif chemokine ligand 8)
- AKAP9 (A-kinase anchoring protein 9)
- PHLDA1 (pleckstrin homology like domain family A member 1)
- TTC3 (tetratricopeptide repeat domain 3)
- PRRC2C (proline rich coiled-coil 2C)
- COL6A3 (collagen type VI alpha 3 chain)
- ITGA5 (integrin subunit alpha 5)
- NAMPT (nicotinamide phosphoribosyltransferase)
- RNF145 (ring finger protein 145)
- IL6 (interleukin 6)
- KDM2A (lysine demethylase 2A)
- VIM (vimentin)
- TFPI (tissue factor pathway inhibitor)
- ABL2 (ABL proto-oncogene 2, non-receptor tyrosine kinase)
- SEC31A (SEC31 homolog A, COPII component)
- RAB1A (RAB1A, member RAS oncogene family)
- STC1 (stanniocalcin 1)
- THOC2 (THO complex subunit 2)
- CAPZA1 (capping actin protein of muscle Z-line subunit alpha 1)
- COPA (coat protein complex I subunit alpha)
- LMAN1 (lectin, mannose binding 1)
- RBM25 (RNA binding motif protein 25)
- TM4SF1 (transmembrane 4 L six family member 1)
- DYNC2I1 (dynein 2 intermediate chain 1)
- ASPH (aspartate beta-hydroxylase)
- MACF1 (microtubule actin crosslinking factor 1)
- PDXDC1 (pyridoxal dependent decarboxylase domain containing 1)
- DSCAM (DS cell adhesion molecule)
- SAMD4A (sterile alpha motif domain containing 4A)
- ANXA2 (annexin A2)
- ANXA5 (annexin A5)
- PAG1 (phosphoprotein membrane anchor with glycosphingolipid microdomains 1)
- UBE2D3 (ubiquitin conjugating enzyme E2 D3)
- ZCCHC7 (zinc finger CCHC-type containing 7)
- HAPSTR1 (HUWE1 associated protein modifying stress responses)
- PTK2 (protein tyrosine kinase 2)
- GPBP1 (GC-rich promoter binding protein 1)
- BBS9 (Bardet-Biedl syndrome 9)
- PGK1 (phosphoglycerate kinase 1)
- PPP1R15A (protein phosphatase 1 regulatory subunit 15A)
- DDIT4 (DNA damage inducible transcript 4)
- FKBP10 (FKBP prolyl isomerase 10)
- SPAG9 (sperm associated antigen 9)
- BPTF (bromodomain PHD finger transcription factor)
- SRGAP1 (SLIT-ROBO Rho GTPase activating protein 1)
- GCC2 (GRIP and coiled-coil domain containing 2)
- SCAMP1 (secretory carrier membrane protein 1)
- SCFD1 (sec1 family domain containing 1)
- RHOA (ras homolog family member A)
- CAP1 (cyclase associated actin cytoskeleton regulatory protein 1)
- MON2 (MON2 regulator of endosome-to-Golgi trafficking)
- LIMS1 (LIM zinc finger domain containing 1)
- DNAAF9 (dynein axonemal assembly factor 9)
- VDAC1 (voltage dependent anion channel 1)
- CALR (calreticulin)
- WDFY2 (WD repeat and FYVE domain containing 2)
- STC2 (stanniocalcin 2)
- TIMP3 (TIMP metallopeptidase inhibitor 3)
- WDR26 (WD repeat domain 26)
- LOX (lysyl oxidase)
- RPS19 (ribosomal protein S19)
- GOLGA4 (golgin A4)
- DDX1 (DEAD-box helicase 1)
- MMP12 (matrix metallopeptidase 12)
- CAPN2 (calpain 2)
- EHBP1 (EH domain binding protein 1)
- CIRSR (corepressor of RBPJ and splicing regulator)
- NUFIP2 (nuclear FMR1 interacting protein 2)
- GOLGB1 (golgin B1)
- HERC4 (HECT and RLD domain containing E3 ubiquitin protein ligase 4)
- ACTR3 (actin related protein 3)
- CDK17 (cyclin dependent kinase 17)
- USP34 (ubiquitin specific peptidase 34)
- EXOC4 (exocyst complex component 4)
- TENT5A (terminal nucleotidyltransferase 5A)
- TRIO (trio Rho guanine nucleotide exchange factor)
- BIRC6 (baculoviral IAP repeat containing 6)
- PDPK1 (3-phosphoinositide dependent protein kinase 1)
- BNIP3L (BCL2 interacting protein 3 like)
- STAU1 (staufen double-stranded RNA binding protein 1)
- LAMB3 (laminin subunit beta 3)
- COL5A2 (collagen type V alpha 2 chain)
- IKBIP (IKBKB interacting protein)
- TMED9 (transmembrane p24 trafficking protein 9)
- RRAS2 (RAS related 2)
- PTPRM (protein tyrosine phosphatase receptor type M)
- NCKAP1 (NCK associated protein 1)
- PABPC1 (poly(A) binding protein cytoplasmic 1)
- TBC1D23 (TBC1 domain family member 23)
- BCL2L1 (BCL2 like 1)
- EGFR (epidermal growth factor receptor)
- USP9Y (ubiquitin specific peptidase 9 Y-linked)
- TRPM7 (transient receptor potential cation channel subfamily M member 7)
- ACTN1 (actinin alpha 1)
- CD55 (CD55 molecule (Cromer blood group))
- MORF4L2 (mortality factor 4 like 2)
- MKLN1 (muskelin 1)
- PDE8A (phosphodiesterase 8A)
- FTL (ferritin light chain)
- YWHAE (tyrosine 3-monooxygenase/tryptophan 5-monooxygenase activation protein epsilon)

Decreased expression (100):
- MT2A (metallothionein 2A)
- GAPDH (glyceraldehyde-3-phosphate dehydrogenase)
- B2M (beta-2-microglobulin)
- ZC3HAV1 (zinc finger CCCH-type containing, antiviral 1)
- SERPINE2 (serpin family E member 2)
- MEF2A (myocyte enhancer factor 2A)
- HNRNPA2B1 (heterogeneous nuclear ribonucleoprotein A2/B1)
- IGFBP3 (insulin like growth factor binding protein 3)
- HSPA5 (heat shock protein family A (Hsp70) member 5)
- ZNF395 (zinc finger protein 395)
- TOP2A (DNA topoisomerase II alpha)
- PTMA (prothymosin alpha)
- SMYD3 (SET and MYND domain containing 3)
- HNRNPU (heterogeneous nuclear ribonucleoprotein U)
- HSP90B1 (heat shock protein 90 beta family member 1)
- TRA2A (transformer 2 alpha homolog)
- ANLN (anillin, actin binding protein)
- LGALS1 (galectin 1)
- IGFBP7 (insulin like growth factor binding protein 7)
- PRELID2 (PRELI domain containing 2)
- STAT3 (signal transducer and activator of transcription 3)
- FUS (FUS DNA/RNA binding protein)
- SETD5 (SET domain containing 5)
- FAM13B (family with sequence similarity 13 member B)
- HSP90AA1 (heat shock protein 90 alpha family class A member 1)
- ARL6IP1 (ARL6 interacting reticulophagy regulator 1)
- PDIA4 (protein disulfide isomerase family A member 4)
- PRKCA (protein kinase C alpha)
- ITGB1 (integrin subunit beta 1)
- NPM1 (nucleophosmin 1)
- AVL9 (AVL9 cell migration associated)
- PRKDC (protein kinase, DNA-activated, catalytic subunit)
- MAPK8 (mitogen-activated protein kinase 8)
- CCDC88A (coiled-coil and HOOK domain protein 88A)
- NUCKS1 (nuclear casein kinase and cyclin dependent kinase substrate 1)
- FNDC3B (fibronectin type III domain containing 3B)
- SUB1 (SUB1 regulator of transcription)
- JARID2 (jumonji and AT-rich interaction domain containing 2)
- ELL2 (elongation factor for RNA polymerase II 2)
- PTPN14 (protein tyrosine phosphatase non-receptor type 14)
- MYOF (myoferlin)
- SLC4A7 (solute carrier family 4 member 7)
- TGFBI (transforming growth factor beta induced)
- RPS2 (ribosomal protein S2)
- CKAP5 (cytoskeleton associated protein 5)
- SPARC (secreted protein acidic and cysteine rich)
- COL6A1 (collagen type VI alpha 1 chain)
- PPME1 (protein phosphatase methylesterase 1)
- RNF24 (ring finger protein 24)
- LCORL (ligand dependent nuclear receptor corepressor like)
- COL4A1 (collagen type IV alpha 1 chain)
- WDPCP (WD repeat containing planar cell polarity effector)
- WDR45B (WD repeat domain 45B)
- TENT4A (terminal nucleotidyltransferase 4A)
- CCNI (cyclin I)
- STAG2 (STAG2 cohesin complex component)
- DPYD (dihydropyrimidine dehydrogenase)
- CXCL3 (C-X-C motif chemokine ligand 3)
- SYNRG (synergin gamma)
- LAMB1 (laminin subunit beta 1)
- KMT2E (lysine methyltransferase 2E (inactive))
- SDK1 (sidekick cell adhesion molecule 1)
- IARS1 (isoleucyl-tRNA synthetase 1)
- GBE1 (1,4-alpha-glucan branching enzyme 1)
- DNAJC3 (DnaJ heat shock protein family (Hsp40) member C3)
- AKAP12 (A-kinase anchoring protein 12)
- MKI67 (marker of proliferation Ki-67)
- ATP11B (ATPase phospholipid transporting 11B (putative))
- COL5A1 (collagen type V alpha 1 chain)
- SMAD3 (SMAD family member 3)
- UBE2H (ubiquitin conjugating enzyme E2 H)
- PPIB (peptidylprolyl isomerase B)
- ANKRD33B (ankyrin repeat domain 33B)
- CAV1 (caveolin 1)
- CDC42SE2 (CDC42 small effector 2)
- RBFOX2 (RNA binding fox-1 homolog 2)
- KANSL1 (KAT8 regulatory NSL complex subunit 1)
- RPL11 (ribosomal protein L11)
- RERE (arginine-glutamic acid dipeptide repeats)
- LRRFIP1 (LRR binding FLII interacting protein 1)
- PTN (pleiotrophin)
- PTPN12 (protein tyrosine phosphatase non-receptor type 12)
- SKIC3 (SKI3 subunit of superkiller complex)
- ZSWIM6 (zinc finger SWIM-type containing 6)
- RACK1 (receptor for activated C kinase 1)
- UBXN4 (UBX domain protein 4)
- LDHA (lactate dehydrogenase A)
- CKAP2 (cytoskeleton associated protein 2)
- HOOK2 (hook microtubule tethering protein 2)
- RAD51B (RAD51 paralog B)
- JAG1 (jagged canonical Notch ligand 1)
- AKR1B1 (aldo-keto reductase family 1 member B)
- SCAF11 (SR-related CTD associated factor 11)
- LARGE1 (LARGE xylosyl- and glucuronyltransferase 1)
- G2E3 (G2/M-phase specific E3 ubiquitin protein ligase)
- MBNL1 (muscleblind like splicing regulator 1)
- LRBA (LPS responsive beige-like anchor protein)
- CADM1 (cell adhesion molecule 1)
- MAML3 (mastermind like transcriptional coactivator 3)
- PDS5B (PDS5 cohesin associated factor B)

Set: γ-Oryzanol_SW 1088
γ-Oryzanol perturbation in SW 1088 cell line (Tahoe Therapeutics)
